Gene set: BC-70-BH47_0.1uM
Species: Homo sapiens
Database: Harmonizome dataset NIBR DRUG-seq U2OS MoA Box Gene Expression Profiles
Description: Dose=0.1uM, Treprostinil, Prostacyclin Analogs targeting PTGIR (Novartis, 6918140)
Link: https://pubchem.ncbi.nlm.nih.gov/compound/6918140
Set type: drug perturbation
Association: gene-drug perturbation associations by differential expression of gene following drug perturbation
Measurement: gene expression by RNA-seq

Increased expression (3):
CALHM4, POU2AF1, AADAC

Decreased expression (1):
STOML1
